# CPC001 HA1E 6H-bapta-am-10.0

Organism: Homo sapiens
Source: Enrichr library LINCS L1000 Chem Pert
Set type: genes differentially expressed after treatment with a drug or compound
Resource: https://clue.io/

Up-regulated or higher (83):
ABCA2, ABCA3, ACO2, ADAMTSL3, ADCY2, ADH5, ADRA1A, AGO2, AKAP13, ALG12, AP2S1, APRT, ARFGAP1, ATP5PD, BAZ2A, BCKDK, BCLAF1, BMAL1, BMP7, BTN3A2, C6orf47, CASP1, CCL25, CD44, CD55,
CDC42EP1, CEP76, CLEC4A, CRNKL1, CYLD, DAZAP2, DECR2, DNAJC24, DYNC2LI1, EPOR, ESR1, FBXL12, GAPDH, GRN, H3C11, HDAC6, HDGFL3, HEMK1, HEXIM1, JAK3, JPT2, KAT6A, KIF5C, LMX1B, MBNL1,
MNAT1, NR3C2, PGRMC1, POLR1HASP, PPAN, PRPF18, RAB3GAP2, RIPK4, RNH1, SUV39H1, TANK, TFF1, TLCD3A, UBE2C, UTP14A, YME1L1, ZNF783, ZNF787, ZNF79, ZNF839, ZNF93, ZNHIT1, ZNHIT2, ZNHIT3, ZNHIT6,
ZNRF4, ZP2, ZPBP, ZRSR2, ZSCAN12, ZWILCH, ZYX, ZZEF1

Down-regulated or lower (106):
- GRAMD1C (GRAM domain containing 1C)
- ARL4D (ARF like GTPase 4D)
- ALDOA (aldolase, fructose-bisphosphate A)
- KXD1 (KxDL motif containing 1)
- NENF (neudesin neurotrophic factor)
- CNN3 (calponin 3)
- CRISP1 (cysteine rich secretory protein 1)
- LYRM1 (LYR motif containing 1)
- DYRK2 (dual specificity tyrosine phosphorylation regulated kinase 2)
- CA12 (carbonic anhydrase 12)
- PLEKHH3 (pleckstrin homology, MyTH4 and FERM domain containing H3)
- EPS8L1 (EPS8 signaling adaptor L1)
- PSMD9 (proteasome 26S subunit, non-ATPase 9)
- CNPY2 (canopy FGF signaling regulator 2)
- FKBP4 (FKBP prolyl isomerase 4)
- CACNA1I (calcium voltage-gated channel subunit alpha1 I)
- CD4 (CD4 molecule)
- RADX (RPA1 related single stranded DNA binding protein, X-linked)
- TMEM230 (transmembrane protein 230)
- TP53BP1 (tumor protein p53 binding protein 1)
- APBB2 (amyloid beta precursor protein binding family B member 2)
- CDC14B (cell division cycle 14B)
- GTF2E2 (general transcription factor IIE subunit 2)
- DUSP1 (dual specificity phosphatase 1)
- PRUNE1 (prune exopolyphosphatase 1)
- HTR5A (5-hydroxytryptamine receptor 5A)
- CIB2 (calcium and integrin binding family member 2)
- CNDP2 (carnosine dipeptidase 2)
- CCDC59 (coiled-coil domain containing 59)
- HEBP1 (heme binding protein 1)
- ABCD3 (ATP binding cassette subfamily D member 3)
- GADD45A (growth arrest and DNA damage inducible alpha)
- CCL8 (C-C motif chemokine ligand 8)
- CEP97 (centrosomal protein 97)
- APOOL (apolipoprotein O like)
- PIK3R3 (phosphoinositide-3-kinase regulatory subunit 3)
- CDH8 (cadherin 8)
- FGL2 (fibrinogen like 2)
- ACHE (acetylcholinesterase (Yt blood group))
- CCL5 (C-C motif chemokine ligand 5)
- KIF14 (kinesin family member 14)
- ATP8B4 (ATPase phospholipid transporting 8B4 (putative))
- MAPKAPK2 (MAPK activated protein kinase 2)
- ATP5MJ (ATP synthase membrane subunit j)
- ENPP1 (ectonucleotide pyrophosphatase/phosphodiesterase 1)
- FAM174B (family with sequence similarity 174 member B)
- APMAP (adipocyte plasma membrane associated protein)
- CYP4B1 (cytochrome P450 family 4 subfamily B member 1)
- HLA-DRA (major histocompatibility complex, class II, DR alpha)
- DPM3 (dolichyl-phosphate mannosyltransferase subunit 3, regulatory)
- DDX3X (DEAD-box helicase 3 X-linked)
- HNRNPH2 (heterogeneous nuclear ribonucleoprotein H2)
- CALML5 (calmodulin like 5)
- XBP1 (X-box binding protein 1)
- CREBBP (CREB binding lysine acetyltransferase)
- BCAR3 (BCAR3 adaptor protein, NSP family member)
- EHMT1 (euchromatic histone lysine methyltransferase 1)
- ASB1 (ankyrin repeat and SOCS box containing 1)
- EGFR (epidermal growth factor receptor)
- AP1M2 (adaptor related protein complex 1 subunit mu 2)
- SPAG7 (sperm associated antigen 7)
- DCAF8 (DDB1 and CUL4 associated factor 8)
- ZNF586 (zinc finger protein 586)
- ZNF821 (zinc finger protein 821)
- CELF2 (CUGBP Elav-like family member 2)
- CHIC2 (cysteine rich hydrophobic domain 2)
- DEXI (Dexi homolog)
- C1orf54 (chromosome 1 open reading frame 54)
- PTPRF (protein tyrosine phosphatase receptor type F)
- GIPR (gastric inhibitory polypeptide receptor)
- PSMB10 (proteasome 20S subunit beta 10)
- RECK (reversion inducing cysteine rich protein with kazal motifs)
- ELOC (elongin C)
- NUS1P3 (NUS1 pseudogene 3)
- ACAA1 (acetyl-CoA acyltransferase 1)
- PRKCI (protein kinase C iota)
- AKAP9 (A-kinase anchoring protein 9)
- MELK (maternal embryonic leucine zipper kinase)
- PPIG (peptidylprolyl isomerase G)
- HLF (HLF transcription factor, PAR bZIP family member)
- AOX1 (aldehyde oxidase 1)
- C11orf71 (chromosome 11 open reading frame 71)
- PRCP (prolylcarboxypeptidase)
- ARID5B (AT-rich interaction domain 5B)
- AICDA (activation induced cytidine deaminase)
- ARPC2 (actin related protein 2/3 complex subunit 2)
- IGF2R (insulin like growth factor 2 receptor)
- GRM1 (glutamate metabotropic receptor 1)
- ZNF862 (zinc finger protein 862)
- CHD7 (chromodomain helicase DNA binding protein 7)
- USP6NL (USP6 N-terminal like)
- LPGAT1 (lysophosphatidylglycerol acyltransferase 1)
- HLTF (helicase like transcription factor)
- C1orf21 (chromosome 1 open reading frame 21)
- GPLD1 (glycosylphosphatidylinositol specific phospholipase D1)
- AADAC (arylacetamide deacetylase)
- PSMA2 (proteasome 20S subunit alpha 2)
- GORASP2 (golgi reassembly stacking protein 2)
- GSDME (gasdermin E)
- DNAH9 (dynein axonemal heavy chain 9)
- ESR1 (estrogen receptor 1)
- CCHCR1 (coiled-coil alpha-helical rod protein 1)
- CLEC1B (C-type lectin domain family 1 member B)
- TSKU (tsukushi, small leucine rich proteoglycan)
- CREBZF (CREB/ATF bZIP transcription factor)
- HSPH1 (heat shock protein family H (Hsp110) member 1)
